# BTAF1

Organism: Homo sapiens
Source: CM4AI KOLF21J CRISPRi Gene Perturbation Atlas, Harmonizome

Up-regulated genes (320):
ABHD17A, ACSL5, ADH1A, ADIG, ADTRP, AIPL1, AKAP14, AKR1B15, ALK, ALOX15B, ANGPTL1, AOC3, ARHGDIB, ARID4A, ARIH1, ASGR2, ASXL2, AVIL, BAX, BFSP2, BHLHA9, BIK, BRD7, BRDT, BRI3,
BRINP2, C10orf53, C10orf67, C16orf90, C1GALT1, C1QTNF2, C20orf204, C7orf25, CA4, CABCOCO1, CABLES1, CC2D2B, CCDC40, CCDC42, CCDC62, CCR9, CD200R1, CD96, CDK5, CELA3B, CELSR2, CFAP141, CFAP73, CGN, CHRDL2,
CLCF1, CLDN5, CLEC4D, CLEC5A, CNGB3, COL12A1, COL19A1, COL8A1, CORT, CPA3, CPNE3, CSNK2A2, CYGB, CYP1B1, CYP2E1, DCLRE1C, DCST1, DEFB131B, DENND10, DEPP1, DHRS9, DLK1, DLX5, DMXL1, DNAAF1,
DRC12, DSG3, DTX3, EAF1, EDA2R, EDN3, ENTPD3, ENTPD8, ETFBKMT, EVC, EVPL, FAAP20, FAM167A, FAM209B, FAM240C, FAM90A11, FAM9C, FCMR, FIMP1, FITM2, FKBPL, FMR1NB, FNDC1, FOXC1, FOXD1,
FOXI3, FSD2, GABBR1, GABRA4, GAGE10, GAL3ST2, GALNT6, GAS2L2, GCNT3, GDF6, GDPD3, GIP, GLT1D1, GLYATL3, GOLGA8R, GPR37, GRHL3, GRIN2C, GSS, HARBI1, HENMT1, HEXD, HGFAC, HHEX, HIGD1C,
HLA-DMB, HOMER2, HOOK3, HS6ST2, HSPA1L, IFIT2, IGF1, IL18, IL23R, INF2, INSL6, IPCEF1, IRF4, ITGA11, ITGB1BP2, ITGB2, ITPKA, KAT8, KCNA3, KCNA5, KCNS1, KLHL33, KLK14, KNDC1, KRT86,
KRTAP5-11, LAIR1, LCP1, LDLRAD4, LEPROT, LMNTD1, LMNTD2, LRRC10B, LRRC19, LRRC27, LRRC40, LVRN, LYRM1, MAPK13, MAPK15, MCF2, MED9, MFAP1, MIB1, MIOX, MMP20, MMP28, MR1, MRFAP1L2, MSR1,
MUC20, MYCBPAP, MYH9, MYOM2, N4BP2, NAA11, NEBL, NEDD4, NPIPA9, NPIPB7, NPPB, NRROS, NUDT16L1, OAS1, OCIAD1, OR1R1, OTOS, OTUD6A, OTX1, P2RY8, PALMD, PAPOLB, PAQR9, PARP15, PBX3,
PCDHAC1, PCDHB13, PCDHB14, PCDHGA2, PDCD1LG2, PDK4, PDZD9, PEBP4, PERM1, PIP, PIWIL1, PLA1A, PLA2G5, PLAAT2, PLET1, PLIN4, PLP2, PLPBP, PLPP4, PLPP7, PNLIPRP2, POU4F3, PRB3, PRDM1, PRM1,
PRPF18, PRPH, PRR18, PRXL2B, PSMA5, PTPN14, PXT1, RAD51AP2, RAMACL, RANBP2, RANGAP1, RAPSN, RASGEF1B, RASGRF2, RDH16, RGSL1, RHEBL1, RHEX, RNASE4, RNF112, RNF227, RNF39, SAMD15, SASH3, SCRT2,
SCT, SEC11C, SENP6, SEPTIN12, SH3TC2, SHISA2, SIGLECL1, SKOR2, SLC13A1, SLC25A45, SLC30A4, SLC45A3, SLC46A3, SLC49A3, SLC51B, SLC5A11, SMCO3, SMIM38, SMIM45, SORT1, SPINT4, SPMIP3, SPSB4, SRGAP1, STAP1,
STK3, STK39, STX12, SYTL4, TAL2, TBPL1, TBX15, TF, TFEB, THEMIS2, TM4SF19, TMEM100, TMEM40, TMPRSS4, TNC, TNFRSF10B, TNFSF10, TOMM22, TOR3A, TRAIP, TRIM73, TRPM5, TSPAN16, TSPAN19, TTC24,
TTPA, TUBA3D, TXLNG, TXNRD2, UBXN10, UBXN2B, UNC13C, UNC5CL, UNC93A, USP53, VTN, WRNIP1, YBX3, ZBTB47, ZCCHC18, ZGLP1, ZNF365, ZNF391, ZNF599, ZSCAN22
